BRD-U00779237_-666_MCF7_6.0_h_10.0_um
Homo sapiens, Harmonizome dataset LINCS L1000 CMAP Signatures of Differentially Expressed Genes for Small Molecules

Set type: small molecule perturbation
Association: gene-small molecule associations by differential expression of gene following small molecule perturbation
Measurement: gene expression by L1000 assay

Increased expression (76):
1060P11.3 ADA2 ADD3 AEBP1 AIDA ALDH5A1 AP3S1 CALD1 CCL20 CCN2 CLC CLEC2B CLIC5 COL11A1 COL1A2 COL3A1 COL5A2 COL6A1 COL6A2 CPM CTSK DPYSL3 DUSP6 EIF5A EMP1
EPAS1 EPCAM EPYC FABP1 FCGRT FN1 GLUD2 H1-2 H2BC21 HGF HLA-DQA1 HSPG2 ID4 IGFBP5 INSM1 JCAD LUM MAOA MDFIC MSN MUC16 OLFM4 P3H2 PAPSS1 PCOLCE
PCOLCE2 PDIA3 PLA2G2A PPFIBP1 PRAME PRG2 PTGS1 RCBTB2 RUBCNL SAT1 SCARB2 SCG2 SEMA3A SEPTIN10 SPARC SST TGFBI THBS1 THBS2 TIMP3 TMEM45A TMSB15A TPD52 TPSAB1 TSPAN7
WFDC1

Decreased expression (171):
CDCA4, RRP1B, KPNA2, CKS2, BCAS2, COIL, FOXA1, FOXJ3, INSIG1, ARMCX6, ISG20L2, PLAAT3, KRT7, RNMT, ARID4B, TSKU, SCAF8, ALKBH1, JPT1, KBTBD2, RBM15, TIMM9, DKK1, UBE2S, BLCAP,
MED17, SMG8, INTS6, EXOSC4, NGDN, TMEM11, POLG2, TSC22D2, TBP, RIOX1, H2AX, CHSY1, TMEM243, ZNF14, CRYBG1, SLC30A1, CGRRF1, POLR1D, CSTF1, PATZ1, KANSL2, KAT6A, ZNF146, JADE2, HAUS3,
RAP2B, IGFBP4, PPP2R2A, NUP58, PDCD2, STIL, ZNF443, DBF4, TEX10, DLGAP5, CDK7, FBXO34, TOB1, APPBP2, E2F6, MTF2, POP7, DDX39A, KATNA1, RPP38, METTL18, SUV39H1, VCPKMT, CEBPZ, PIK3R1,
DNAJB1, ZNF410, CDC25B, SESN1, SLC6A14, ZBTB1, RABIF, CHERP, CDKN1A, FASTKD5, SLC19A2, MAPK6, RNF139, BAMBI, ADO, CENPA, CDKN3, GRWD1, ASF1A, CDC20, PPP1R12A, KIN, EDRF1, SLC61A1, TRAF4,
MED13, UBE2C, NRIP1, ARL4A, NUP98, GEMIN4, TFAP2C, CEBPB, SFN, TOB2, BAG5, NXT1, NOL11, DDX28, TACC3, ATP1B1, TACSTD2, KDM2A, SLC25A44, GCH1, POLE2, ESR1, NCK1, INTS5, GATA3,
SEPHS1, RAE1, AURKA, CDC42EP4, TNPO1, IMP3, BAG3, PSMD12, CHD1, ZBED5, PLK1, DCPH1, DPF2, IGF1R, FEM1B, BRPF1, ADNP, NET1, HSPH1, RNF6, PARP2, UCP2, MGAT2, CSK, FHL2,
GABPB1, PSPC1, JMJD6, EIF5, KEAP1, PPM1D, DNAAF2, SACS, FOXO3, TDG, DNTTIP2, CDKN1B, SOX4, IER5, PFKP, CEBPA, CA12, XBP1, KYNU, KIF2A, CCNA2
